Organism: Homo sapiens
Source: Harmonizome dataset LINCS L1000 CMAP Signatures of Differentially Expressed Genes for Small Molecules
Set type: small molecule perturbation
Association: gene-small molecule associations by differential expression of gene following small molecule perturbation
Measurement: gene expression by L1000 assay

Increased expression (19):
IGL, FRZB, 1060P11.3, SCGB1D2, GSTA1, POSTN, LPAR6, CHGB, PLEKHM1, CD9, LEF1, CHST1, SCGB2A1, SELENBP1, VTCN1, VEGFA, ADM, CD44, CYP4B1

Decreased expression (14):
APOD HOPX FAM30A KRT7 LXN TFPI FOLR1 SELL ALDH1A3 STOM ANXA3 RBPMS CCL18 RPS27L

Gene set: BRD-A02367930_ETHINYL ESTRADIOL_MCF7_6.0_h_10.0_um
